AB-74-VK99_0.01uM
Homo sapiens, Harmonizome dataset NIBR DRUG-seq U2OS MoA Box Gene Expression Profiles

Dose=0.01uM, Mycophenolate Mofetil, HM74A) Receptor Agonists;GPR109A;Inosine 5'-Monophosphate Dehydrogenase (IMPDH) Inhibitors;Nicotinic Acid (Niacin targeting IMPDH1, IMPDH2 (Novartis, 5281078)

Link: https://pubchem.ncbi.nlm.nih.gov/compound/5281078
Set type: drug perturbation
Association: gene-drug perturbation associations by differential expression of gene following drug perturbation
Measurement: gene expression by RNA-seq

Increased expression (3):
- TIMM8B (translocase of inner mitochondrial membrane 8 homolog B)
- MYL6 (myosin light chain 6)
- RPL23 (ribosomal protein L23)

Decreased expression (1):
NBR1
